# GSE111247 14 V 9 TEMOZOLOMIDE HUMAN

Organism: Homo sapiens
Source: Enrichr library RummaGEO DrugPerturbations 2025
Set type: genes differentially expressed after treatment with a drug or compound
Resource: https://rummageo.com/

Up-regulated or higher (51):
ARHGAP11B, FGB, NEDD1, WDR5, VCL, ADAM29, NOP56, PHF24, HMGN2, TUBA1C, CRY1, C4BPA, HLTF, STIP1, POLH, ASB11, TUBB, NAV2, NUP107, CSTF2, ACTG1, PDCD2, NSD2, PGAM5, EIF4G2,
SRSF7, CFAP95, DYNLL1, CEP72, ZNF738, RECK, RDH12, PRPF19, MTHFD1, RUMY2, NPAS4, HMBS, TUBA1B, ORM2, DCPS, DDX39B, HNRNPM, SRSF1, PHF6, KIF2A, NXPE2, ENAH, EZH2, CKAP5, TRMT44,
UHRF2

Down-regulated or lower (36):
CCSER2 FPR3 MAGED2 RRAGC NOG IGSF22 SCD RNF185 U2AF1L4 DEPTOR OCEL1 CRB3 DUSP9 NAGK CTNS TSC22D3 PLPP5 WASHC2C SLC5A10 TMEM60 TOM1 OLFML1 NATD1 EXD2 SCGB1D1
FADS6 SHH FIBCD1 CHORDC1 TNFRSF14 LGALS9C RAB31 HSD17B14 GNB5 NPC2 WASHC2A

Study: GSE111247
